Modules of co-essential genes from genome-wide CRISPR screens of cancer cell lines (Wainberg and others, 2021)
Organism: Homo sapiens

Module 640 (enriched for ceramide biosynthetic process): C10orf76, CERS2, COG5, COG7, COL4A3BP, ELOVL1, KDSR, PI4KB, PTAR1, SGMS1, SPTLC1, SPTLC2, SPTSSA, TM9SF2, TMEM189
Module 641: ADCK2, CFD, CRACR2A, GOLIM4, PPP1R21, SAMD15, SERGEF
Module 642 (enriched for peptide antigen binding): CFHR1, CFHR3, CTF1, GULP1, HLA-DQA1, HLA-DQB1, HLA-DRB1, HLA-DRB5, SLPI, ZNF140
Module 643 (enriched for positive regulation of cyclin-dependent protein serine/threonine kinase activity): ABHD1, AGBL5, ALK, APOB, ATRAID, C2orf16, C2orf70, CCDC121, CCDC88A, CGREF1, DHX57, DPYSL5, DTNB, FNDC4, GALM, GAREML, GCKR, HNRNPLL, HS1BP3, IFT172, ITSN2, KHK, KRTCAP3, LBH, MAPRE3, OTOF, PLB1, RBKS, SLC30A3, SPDYA, THUMPD2, TMEM214, TRIM54, ZNF512
Module 644 (enriched for ATP-dependent DNA helicase activity): CHD4, DDX47, MAGOH, MCM4, MED21, NCAPD2, NOP2, PHB2, USP5, WBP11
Module 645 (enriched for MLL1 complex): ASH2L, CHD8, DPY30, ERH, KDM2A, KMT2B, RBBP5, WDR5
Module 646 (enriched for nucleus organization): CHMP1A, CHMP1B, CHMP2A, CHMP3, CHMP5, IST1, RNF11, STAMBP, VPS4A, VPS4B, VTA1
Module 647 (enriched for multivesicular body assembly): ATP6V0B, ATP6V0C, ATP6V1A, ATP6V1B2, ATP6V1F, CCDC115, CHMP5, CHMP6, CLTC, HGS, PIK3C3, PIK3R4, PTPN23, SNF8, STAMBP, TFG, TMEM199, TSG101, UBAP1, USP8, VPS25, VPS36, VPS37A, WDR7
Module 648: AKR1B1, CHN1, LOXL1, OR52B4, RMDN3, TBC1D2B, ZNF609
Module 649: CHPT1, CNTN3, KRT74, MAP1S, PIP5K1B, RETN
Module 650 (enriched for protein ADP-ribosylation): ART1, ART5, CHRNA10, DEAF1, POSTN, SCUBE2
Module 651: BTBD2, CHRNB2, HOXD9, KIAA1644, MISP, OR7G3, RPS11
Module 652: CHST15, CITED2, FAM26D, HRG, OPN3, POPDC3, PTPN21
Module 653 (enriched for tRNA methylation): ABHD1, AGBL5, ALK, C2orf16, C2orf70, CAPN13, CCDC121, CCDC88A, CIB4, DHX57, DNMT3A, DPYSL5, DTNB, FAM179A, FNDC4, GALM, GAREML, GCKR, HS1BP3, IFT172, KHK, KRTCAP3, LBH, MSH2, PLB1, RBKS, SLC30A3, SPDYA, TCF23, THUMPD2, TMEM214, TRIM54, TRMT61B, ZNF512
Module 654 (enriched for tRNA processing): ADAT2, ADAT3, CDIPT, DNLZ, DOLK, GTF3C6, KDM8, MRE11A, NELFCD, RPS21, RTCB, RTFDC1, THG1L, TPI1, TRMT6, TRMT61A, VEZT
Module 655: ACSBG2, AES, ANKRD24, APC2, ATCAY, ATP8B3, C19orf10, C19orf24, C19orf26, CATSPERD, CELF5, CIRBP, CSNK1G2, DENND1C, DIRAS1, EFNA2, ELANE, FGF22, GAMT, GRIN3B, GZMM, IZUMO4, JSRP1, KISS1R, LINGO3, LPPR3, LRG1, MEX3D, MFSD12, MIDN, MOB3A, MPND, MUM1, NMRK2, NRTN, OAZ1, P2RY11, PCSK4, PIP5K1C, PLEKHJ1, PLIN3, PLIN4, PLK5, PTBP1, REEP6, SCAMP4, SEMA6B, SGTA, SLC39A3, TCF3, THOP1, TJP3, TMEM259, TMIGD2, TNFSF14, UBXN6, UQCR11, ZNF554, ZNF555, ZNF556, ZNF77
Module 656: CERKL, CHD5, CLCN3, NTS, SMCO4, SPECC1
Module 657 (enriched for negative regulation of cell differentiation): C1QB, CLCN6, CLCNKA, CLCNKB, CYP4Z1, ESPN, FAM131C, FAM76A, HTR6, LOC391003, LZIC, MMP23B, MOB3C, MTFR1L, NECAP2, NIPAL3, PRAMEF10, PRAMEF12, PRAMEF14, PRAMEF20, PRAMEF6, PRAMEF7, PRAMEF8, RSG1, TMEM82, WDTC1, WNT4
Module 658: ACSS3, C10orf105, CCDC67, CLDN7, MAP3K5, PTPDC1
Module 659: ABCF2, ARHGEF5, ASB10, CHPF2, CLEC2L, CRYGN, DENND2A, HTR5A, KIAA1549, PARP12, PDIA4, SMARCD3, TMEM176B, UBN2, ZNF212, ZNF425, ZNF467, ZNF775, ZNF783, ZNF862
Module 660 (enriched for regulation of alternative mRNA splicing, via spliceosome): MCPH1, PIAS4, RBM4, RBM4B, SRBD1, TDP2, TTF2
Module 661 (enriched for tertiary granule membrane): ARHGAP15, CADPS2, CLEC5A, FMNL2, KCNN2, MGAM, TMEM182
Module 662 (enriched for bile acid and bile salt transport): ADAL, C2orf76, CCDC91, CLEC7A, DYNC2LI1, ING4, KLRF2, LRRC70, OCLM, PARP15, PARPBP, SAR1B, SLCO1B1, SLCO1B7, TAS2R31, TAS2R50, UGT3A1
Module 663 (enriched for phosphatidylinositol 3-kinase signaling): ERBB2, ERBB3, IGF1R, PHLDA2, PIK3CA, PLEKHA1, VPS4B
Module 664 (enriched for cellular protein metabolic process): ABCA3, CLINT1, FAM92A1, H2AFY2, SDC2, SNED1, SV2C
Module 665: ABHD1, AGBL5, ALK, ATRAID, C2orf16, C2orf70, CCDC121, CCDC88A, CLIP4, DHX57, DNMT3A, DPYSL5, DQX1, DTNB, FAM179A, FNDC4, GALM, GAREML, GCKR, HS1BP3, IFT172, KHK, KRTCAP3, LBH, MSH2, PLB1, RBKS, SLC30A3, SPDYA, TCF23, TGOLN2, THUMPD2, TLX2, TMEM214, TRIM54, VIT, ZNF512
Module 666: CLLU1OS, DRAM1, ELK3, ETV2, IKBIP, KERA, OAS1, UNG
Module 667: C4orf51, CLMN, INF2, KIAA0020, PYURF, SLC25A31, UCP1
Module 668 (enriched for proteasome core complex): ABCE1, ALG11, CCT3, COPB2, CPSF3L, CSE1L, DHDDS, EIF2S1, ETF1, HNRNPK, ISY1, NARS, NEDD8, NHP2L1, NUDT21, NUTF2, PHF5A, POLE, POLR2A, POLR2E, POLR3A, POLR3F, PSMA1, PSMA2, PSMA3, PSMA4, PSMA5, PSMA6, PSMB3, PSMC1, PSMD14, RCC1, SF1, SF3A1, SMU1, SNRNP200, SNRPD1, SNRPF, SNRPG, SRP54, TRAPPC3, U2AF1, VCP, XAB2, YARS
Module 669: ABCC10, APOBEC2, ARMC12, BRPF3, C4A, C6orf1, C6orf226, CCDC167, CLPS, CLPSL2, CNPY3, CPNE5, CUL7, CUL9, DLK2, DNPH1, ETV7, FGD2, FRS3, GNMT, GUCA1A, ICK, IL17A, IL17F, KCTD20, KLC4, KLHL31, LHFPL5, LRRC73, MDGA1, MLIP, MOCS1, NCR2, OARD1, PGC, PKHD1, POLH, PPP2R5D, PRICKLE4, PRPH2, PTK7, RSPH9, SCUBE3, SLC22A7, SPATS1, TBC1D22B, TCP11, TFEB, TJAP1, TMEM217, TMEM63B, TSPO2, TTBK1, TULP1, UBR2, UNC5CL, USP49, VEGFA, YIPF3, ZNF318, ZNF76
Module 670: ACTRT3, B3GNT5, BCHE, C3orf80, CAMK2N2, CHRD, CLDN11, CLRN1, DVL3, EHHADH, EIF5A2, ERICH6, FAM131A, GHSR, GOLIM4, GPR149, GPR160, GPR171, HTR3D, IGSF10, KCNMB3, KIAA0226, KLF7, LRRC31, LRRC34, LRRIQ4, MFI2, MFSD1, MLF1, NCEH1, NLGN1, NPHP3, P2RY1, PAQR9, PHC3, PLD1, PPM1L, SAMD7, SCHIP1, SELT, SERPINI1, SERPINI2, SI, SKIL, SLC2A2, SLC51A, SLC7A14, SLITRK3, THPO, TNIK, USP13, VEPH1, VWA5B2
Module 671: ABCB6, ADAM23, CMC2, FAM89A, LYNX1, MC1R, PNKD, TSC22D1
Module 672 (enriched for translation initiation factor activity): CSDE1, DHX29, EIF3E, EIF3F, EIF3G, EIF3H, EIF3M, EIF4A1, EIF4G2, STRAP
Module 673: ACACB, ALDH1L2, C12orf42, CCDC38, CMKLR1, DAO, DRAM1, FAM109A, FAM71C, HVCN1, MMAB, MYL2, NOS1, NT5DC3, OAS1, OASL, PITPNM2, RFX4, RPH3A, SELPLG, SLC5A8, TBX5, TCTN1, TMEM116, TMEM119, TMEM233, UBE3B, ZNF664
Module 674 (enriched for Golgi to plasma membrane transport): DENND4A, DENND4C, EXOC1, EXOC2, EXOC3, EXOC4, EXOC5, EXOC7, EXOC8, RAB10, RAB11A, RABIF, RALGAPB, SNAP23, STX4, STXBP3
Module 675: CAMTA1, CMTM7, EXOG, GPD1L, LANCL2, P4HA1, RBM15B, VIPR1, ZNF35
Module 676 (enriched for cytokine activity): CMTM8, FAM183A, FAM3B, JPH1, ONECUT1, SLC35F6
Module 677 (enriched for gene silencing by RNA): ANKRD17, BTG1, CMTR2, CNOT2, CNOT3, DYRK1A, PAPOLA
Module 678 (enriched for telomerase RNA binding): CASC3, CNBP, RBM8A, SMG5, SMG6, SMG7, SMG8
Module 679: BMP8A, CBR1, CLTA, CNNM3, MEX3D, SOCS1, TCF7L1, WTIP
